# CPC001 HCC515 6H-gw 583340 dihydrochloride-10.0

Organism: Homo sapiens
Source: Enrichr library LINCS L1000 Chem Pert
Set type: genes differentially expressed after treatment with a drug or compound
Resource: https://clue.io/

Up-regulated or higher (62):
- ABHD2 (abhydrolase domain containing 2, acylglycerol lipase)
- ACOX3 (acyl-CoA oxidase 3, pristanoyl)
- ACTL6B (actin like 6B)
- ADRA1A (adrenoceptor alpha 1A)
- ALDH6A1 (aldehyde dehydrogenase 6 family member A1)
- ANK1 (ankyrin 1)
- APOOL (apolipoprotein O like)
- ARHGAP33 (Rho GTPase activating protein 33)
- ARID4B (AT-rich interaction domain 4B)
- ATP2A3 (ATPase sarcoplasmic/endoplasmic reticulum Ca2+ transporting 3)
- ATP6V0E1 (ATPase H+ transporting V0 subunit e1)
- BIRC5 (baculoviral IAP repeat containing 5)
- BLK (BLK proto-oncogene, Src family tyrosine kinase)
- BTF3P11 (basic transcription factor 3 pseudogene 11)
- BUB1 (BUB1 mitotic checkpoint serine/threonine kinase)
- C11orf71 (chromosome 11 open reading frame 71)
- CAV2 (caveolin 2)
- CCDC25 (coiled-coil domain containing 25)
- CCDC81 (coiled-coil domain containing 81)
- CCT8 (chaperonin containing TCP1 subunit 8)
- CES2 (carboxylesterase 2)
- CHD5 (chromodomain helicase DNA binding protein 5)
- CTRB2 (chymotrypsinogen B2)
- CYP39A1 (cytochrome P450 family 39 subfamily A member 1)
- CYP51A1 (cytochrome P450 family 51 subfamily A member 1)
- CYTH1 (cytohesin 1)
- DSCR4 (Down syndrome critical region 4)
- ELOC (elongin C)
- FAM234B (family with sequence similarity 234 member B)
- FEZ2 (fasciculation and elongation protein zeta 2)
- GINS3 (GINS complex subunit 3)
- GNG5 (G protein subunit gamma 5)
- GNL3L (G protein nucleolar 3 like)
- GORASP2 (golgi reassembly stacking protein 2)
- GTF2E2 (general transcription factor IIE subunit 2)
- HBB (hemoglobin subunit beta)
- HNRNPA3 (heterogeneous nuclear ribonucleoprotein A3)
- HUS1 (HUS1 checkpoint clamp component)
- IL16 (interleukin 16)
- JUN (Jun proto-oncogene, AP-1 transcription factor subunit)
- KLHL35 (kelch like family member 35)
- KRT84 (keratin 84)
- LIMCH1 (LIM and calponin homology domains 1)
- MARS1 (methionyl-tRNA synthetase 1)
- MYL12A (myosin light chain 12A)
- OPRM1 (opioid receptor mu 1)
- OSM (oncostatin M)
- PGAM1 (phosphoglycerate mutase 1)
- PLEKHH3 (pleckstrin homology, MyTH4 and FERM domain containing H3)
- PLXDC1 (plexin domain containing 1)
- PRB1 (proline rich protein BstNI subfamily 1)
- RENBP (renin binding protein)
- RETREG2 (reticulophagy regulator family member 2)
- RPL31 (ribosomal protein L31)
- SLC3A2 (solute carrier family 3 member 2)
- SQLE (squalene epoxidase)
- TALDO1 (transaldolase 1)
- TANC2 (tetratricopeptide repeat, ankyrin repeat and coiled-coil containing 2)
- TMT1A (thiol methyltransferase 1A)
- TOR1AIP1 (torsin 1A interacting protein 1)
- WASHC3 (WASH complex subunit 3)
- ZKSCAN5 (zinc finger with KRAB and SCAN domains 5)

Down-regulated or lower (62):
CACNB1, EPAS1, GAS2, CYP3A43, ABCA6, DTNB, GLP2R, AURKA, ABCA5, C6orf62, ARHGAP26, ABCB6, FAM153A, DDR1, BHLHE40, AQP1, DKK3, FOXM1, ATP2B1, GNAT1, LINC01565, NALF1, ITFG2, CREB1, HDAC6,
DOCK9, DDX60, ALDH3A1, LRP10, CA4, EML3, ANKRA2, RHOV, ARHGAP22, ARHGAP19, EIF1AX, MICALL1, FBXO9, DSN1, ASCC3, ACAA2, BET1, BBX, AKR1C1, SH3BP5, BBIP1, FAM149B1, AMACR, HOMER2, CARMIL1,
KCNK5, ELAC2, PODNL1, ZNF862, PRPF18, CTSL, CELA3A, EFCAB11, ATG12, MPZL1, NRG1, YJU2
